Organism: Homo sapiens
Source: Enrichr library LINCS L1000 Chem Pert
Set type: genes differentially expressed after treatment with a drug or compound
Resource: https://clue.io/

Up-regulated or higher (48):
ERBB2, CPD, TSPAN8, TOX3, PROM1, KRT18, H2BC5, TFF1, DYNLT3, MAGEA12, C4BPA, TFAP2C, TRIM2, IGFBP2, FRY, LYN, FEZ2, TIMM9, GAB2, F5, TARBP1, TLE4, CLDN10, LCN2, DUSP4,
GPX1, TRIB1, LGALS3BP, SFRP1, ISL1, C5, ETV1, RARRES1, GATA2, MBNL2, XIST, AGR2, PLPP2, H2AC6, DEFB1, SYNM, GSTM3, CPM, LDOC1, CDKN2A, HNRNPD, COQ8A, BTBD3

Down-regulated or lower (55):
ABCA1, ACKR3, ADIRF, ARL4C, CAV1, CAV2, CCL4, CD9, CDC20, CTNNAL1, CXCL8, CYP26B1, DLGAP5, EGFR, EGR2, EMX2, ENPP2, EPB41L2, ETS1, FABP4, GLIPR1, GPR88, HBEGF, HDGFL3, IGFBP3,
IL1B, INHBB, INPP4B, KRT6A, MAFB, ME2, MELK, MMP10, MMP3, MT1M, MT1X, NEDD4L, NFATC3, POSTN, PTHLH, S100A2, SOCS2, SPARCL1, SPRR1A, SPRR1B, SPRR2B, SRI, TCFL5, TNFAIP6, TRBC1,
TRD, TUBB6, VAV3, WIF1, ZFP36L1

Gene list: LJP005 PC3 24H-dasatinib-3.33
